estradiol_human_MCF-7 breast cancer cells_GDS3105_ligand:38
Homo sapiens, Enrichr library Ligand Perturbations from GEO

Study: GDS3105
Set type: genes differentially expressed after treatment with a ligand
Resource: http://www.ncbi.nlm.nih.gov/geo/

Up-regulated or higher (229):
ABAT, ABCE1, ADCY9, AHSA1, ANXA6, AREG, ASB12, ASMTL, ASS1, ATF4, BCS1L, BOP1, BRINP2, BRIX1, BYSL, C1QBP, CA12, CALR, CAP2, CBFA2T3, CCDC86, CCNB1IP1, CCND1, CEBPB, CELSR2,
CHAC1, CISH, CMSS1, CRELD2, CTPS1, CTSD, CXCL12, CYP1A1, DANCR, DDX21, DGCR11, DHX33, DKC1, DLST, DOK7, E2F6, EBNA1BP2, EGR3, EMG1, FABP5, FAM177A1, FAM216A, FAM86B1, FHL1, FHL2,
FJX1, FKBP4, FREM2, GADD45A, GAL, GARS1, GEMIN5, GFOD1, GJB4, GLB1L2, GNL3, GPAT3, GPR62, GPRC6A, GREB1, GRK7, GRPEL1, H19, HEY2, HMGCS1, HSP90AB1, HSPA5, HSPA8, HSPB6, HSPB8,
HSPH1, HYOU1, IARS1, IER3, IFRD2, IGF1R, IGFBP4, IGLV1-44, IL1RAPL2, IMP4, IPO4, ISOC2, KIF21B, KRT18, KRTAP4-6, KRTAP7-1, LINC00520, LINC00652, LINC00867, LOC100130264, LOC100131262, LOC100133461, LOC100289366, LOC100505478, LOC100505608,
LOC100505774, LOC101928597, LONRF2, LRP8, LYAR, MAK16, MED13L, MKNK1-AS1, MMS19, MPP3, MPPED2, MREG, MRPL4, MRPS17, MRPS23, MRTO4, MT-ND6, MXI1, MYBBP1A, MYC, NAB2, NARS2, NAT10, NBPF4, NFIA-AS1,
NHERF1, NME1, NOB1, NOLC1, NOP2, NOP56, NPM1, NPM3, NRIP1, NSUN2, ODF1, OR1A1, PA2G4, PAK1IP1, PDCD11, PDZK1, PFAS, PFDN2, PGCKA1, PISD, PKIB, PNP, PNPT1, POLR1G, POP1,
PPAN, PPIF, PPM1E, PPM1K, PPP3R1, PRMT3, PRR5, PRSS23, PTP4A1, PUS1, PUS7, RAPGEFL1, RARA, RBBP8, RBM24, RERG, RNF44, RPF2, RPIA, RPL14, RPL22L1, RPP40, RRP15, RUVBL1, SARS1,
SEH1L, SEPTIN3, SETP4, SGK1, SH2B2, SH2D2A, SIAH2, SIGLEC10, SLC16A1, SLC19A2, SLC25A15, SLC25A32, SLC26A2, SLC29A1, SLC3A2, SLC6A14, SLC7A11, SLC7A2, SLC7A5, SLC7A5P1, SNHG1, SNHG15, SNHG16, SNORA71B, SPART-AS1,
SPHKAP, SRM, SSR3, STC2, STPG3, TDRG1, TFAP2C, TFF1, TIPARP, TMEM52, TMPRSS3, TPD52L1, TRIP13, TSKU, TUBB6, UBL3, UCK2, UTP14A, UTP20, VGF, VPS9D1-AS1, WDR12, WDR3, WDR43, WDR74,
WDR77, YRDC, ZNF22-AS1, ZPR1

Down-regulated or lower (371):
ABHD12, ACSL3, ADM, AGL, AGR2, ALDH4A1, ALDH9A1, ANKRD50, ANXA4, ANXA9, APPL2, ARFIP1, ARHGAP12, ARHGEF18, ARLN, ASAH1, ASL, ATOSA, ATP1B1, ATP2A3, ATP6V0A4, ATP6V0E2, ATP8B2, ATP9A, BAMBI,
BATF, BCAS3, BCL6, BIK, BIRC2, BMPR1B, BNIP3L, BORCS7, BRINP3, BTG1, C11orf52, C17orf58, C19orf81, C9orf152, CAB39, CCDC125, CCDC6, CCNDBP1, CCNE2, CCNG2, CD36, CDC50A, CDKN1B, CEACAM6, CENATAC,
CENPK, CERK, CERT1, CGN, CHMP4C, CHRAC1, CHST15, CLCN3, CLIC3, CLU, CMTR2, COQ5, CORO1B, CORO2A, CPE, CPNE2, CRBN, CREB3L4, CRIP2, CRNKL1, CRYBG1, CSRNP1, CSRP1, CSTA, CTSH,
CYBC1, CYP2J2, DAB1, DAB2, DEGS1, DENND11, DEPDC1B, DERA, DHCR24, DHRS1, DPYSL2, DRAM1, DTX3L, EAPP, ECHDC3, EFEMP1, EFNA1, EFNB2, EFR3A, ELAPOR1, ELF5, EPB41L5, EPN3, EPS8, ERBB3,
ERMP1, FAM110C, FAM174A, FAM21D, FAM241A, FANCL, FBP1, FFAR2, FNBP1L, FOXA1, FRAT2, FUNDC1, FZD6, GALNT12, GALNT7, GATA3, GCHFR, GNS, GOLT1A, GPR160, GRB14, GRHL1, GRHL3, GSTZ1, GTF2IP1,
GYS1, H1-2, H2AC19, H2AC6, H2BC21, H2BC9, HEATR5A, HEBP1, HERC2P9, HILPDA, HOXA5, HOXC6, HSBP1L1, HSPA2, IER5, IFI6, IFT20, IL10RB, INHBB, IQCE, IQGAP1, IRF2BPL, ITGAV, KHNYN, KIF18A,
KITLG, KLHDC2, KLHDC9, KLHL12, KMO, KYNU, LARP6, LIMA1, LINC00537, LINC00869, LINC00963, LINC01003, LITAF, LOC100132352, LOC100287411, LOC100287628, LOC100289361, LOC100310756, LOC100506100, LOC100506418, LOC100509558, LOC113230, LOC154761, LOC642361, LRATD2,
LRIF1, LRP10, LRP11, LXN, LYN, LYPD3, LYPD6B, LYSET, LYSMD3, MAGED2, MANBA, MANSC1, MAP3K5, MAP4K3, MARCKS, MB, MCCC1, MDK, MED21, MEIS2, METTL23, MGME1, MICU2, MIPEP, MITD1,
MLPH, MMUT, MOAP1, MPZL2, MRFAP1L1, MRPS28, MYADM, MYCBP2, MYO18A, MYO6, NAGK, NAT1, NAXD, NDRG1, NEAT1, NECAB1, NEK2, NEU1, NFKBIZ, NIBAN1, NIPSNAP3A, NKX6-1, NMI, NPNT, NTN4,
NUDT4, NXT2, OAT, OR7E14P, ORAI3, OSR2, PARP12, PC, PCDH9, PCOTH, PCTP, PEX11B, PHACTR2, PHYH, PIK3C2B, PIK3R1, PIK3R3, PLEKHF2, PLEKHH2, PLK2, PLPP1, PLPP2, PNRC1, PPL, PRKAR2B,
PRR15, PRR15L, PRR34-AS1, PRR5-ARHGAP8, PRRT3, PRSS8, PSMB9, PTER, PTPN13, PTRHD1, PYCARD, QPRT, RAB11A, RAB26, RAB27B, RBL2, RFTN1, RFX5, RGL2, RHBDF1, RND3, RNF11, ROGDI, RPS27L, S100P,
S1PR3, SACK1B, SAT1, SCP2, SDC4, SDCBP, SELENBP1, SERINC1, SERINC5, SGCG, SGO2, SGSM3, SH2D4A, SH3BGRL, SHTN1, SIDT1, SIDT2, SLBP, SLC12A2, SLC22A5, SLC25A43, SLC2A10, SLC35A1, SLC46A3, SMIM14,
SMIM19, SMIM3, SOX2, SPATA17, SPATA20, SPIN4, SQOR, ST3GAL1, ST6GALNAC2, STARD3NL, SUMF1, SUOX, SYNJ2BP, SYTL2, TAP1, TARP, TCEAL1, TEN1, TENT5B, TGFBI, TIGD2, TLE1, TM2D3, TMBIM4, TMEM106C,
TMEM116, TMEM125, TMEM135, TMEM14A, TMEM150C, TMEM268, TMEM54, TMTC2, TNS3, TOP2B, TOX3, TPK1, TRAPPC1, TRAPPC6B, TRIOBP, TRIP4, TSC22D3, TSHZ1, TSTD1, TTK, TUFT1, TXNDC16, TXNIP, UBR7, UMAD1,
UPK2, VAMP8, VEGFB, VMP1, VPS37B, VPS4B, VPS54, VTCN1, WASHC3, WDR54, WDSUB1, WIPI1, WSB2, WWC3, YIPF1, YPEL5, YTHDF3, ZBTB41, ZFP36L2, ZG16B, ZNF823
